# NVP-BSK805

Organism: Homo sapiens
Source: Harmonizome dataset LINCS L1000 CMAP Chemical Perturbation Consensus Signatures
Set type: small molecule perturbation
Association: gene-small molecule associations by differential expression of gene following small molecule perturbation
Measurement: gene expression by L1000 assay

Increased expression (24):
MSMO1, FDPS, FDFT1, HMGCS1, INSIG1, SQLE, RAPSN, CYP51A1, SCD, TRIM2, PNPLA3, FADS1, IDI1, ERG28, NSDHL, SLC2A6, HSD17B7, ACAT2, MVD, ALDOC, DHCR24, LSS, LPIN1, PANK3

Decreased expression (5):
GKN1 CD40 DNAJC2 CDC20 PPP1R13B
